Xrcc5 KO mouse GSE2498 sample 995
Mus musculus, Enrichr library Gene Perturbations from GEO

Study: GSE2498
Set type: genes differentially expressed after knockdown, knockout, mutation or overexpression of the named gene
Resource: http://www.ncbi.nlm.nih.gov/geo/

Up-regulated or higher (317):
Selenot, Basp1, Bcap29, Aamp, Pabpc2, Hnrnpll, Mea1, Sstr4, Ptms, Usp34, Xrcc5, H2ac6, Pabpc1, Sfmbt2, Hsp90ab1, Arhgap39, Igfbp6, Mfge8, Baz2a, Ubb, Eif3c, Dync1h1, Rps28, Sec16a, Sprr2e,
Cfap418, Rpl21, Aopep, Dnajb6, Ckb, Mt2, Csde1, Fnta, Gpr12, Dcaf1, Gstm5, Acta2, Chka, Nrdc, Dnajb4, Zwint, Inpp4a, Tmem70, Fscn1, Hspa4l, Krtap5-1, Rpl6, Rpa1, Dmrtb1, Gkap1,
Rnf10, Trim13, Ythdc1, Dnaaf10, Immt, Atxn7l3b, Polr2a, Rps7, Tomm34, Ddx4, Ddx25, Ndufs6, Aimp1, Stim1, Abcc3, U2af2, Gsg1, Sbds, Rpl41, Muc1, Calm1, Surf4, Zc3h3, Adissp, Plk3,
Gtpbp4, Ift88, Slc35b1, Ybx1, Exosc5, Rsph1, Gabarap, Cct7, Ppp6r3, Cops3, LOC674800, Mark2, Ap3b1, Grina, Clec2m, Ssx2ip, Sct, Ppm1g, Mypop, Hdac1, Zfp94, Zfp385a, Snrpb, Tuba3b, Odf1,
Slc7a5, Epn1, Pcid2, Thap4, Wbp11, Nudcd3, Phtf1, Mrpl51, Tpt1, Sptbn1, Pmfbp1, Ndufs2, Nek2, Parl, Psmc6, Rps23, Btrc, Gm9222, Cnot1, Ubr4, Drg1, Ppp2r2b, Hdlbp, Rdh11, Mcrip1,
Rnf19a, Retreg2, 2810025M15Rik, Ccnb2, Svil, Meig1, Gm10845, Stk10, Ica1, Plp2, Zc3h14, Ntpcr, Foxm1, Slc25a25, Limk1, Csf1r-ps, Cog6, Amz2, P4hb, Arid2, Hspa5, Hadhb, Hsp90aa1, Spats2, Hmgn1,
Ash2l, Arl2bp, Alas1, 2610042L04Rik, Mt3, Kif2c, Eef1a1, Cltc, Tmsb4x, Zfr, Srpk1, Serpinb6a, Hnrnph1, Zfp105, Cst8, Xpo6, Gm4983, Cstf1, Ppp1r18, Hsp90b1, Arf1, Pfkm, Gltp, Jmjd6, Arfgap2,
Klk1b9, Trim28, Samd4b, Laptm4b, Rnf167, Tmem259, Mdm2, Srsf2, Prm1, Gm15085, Phospho2, Cox8c, Cfl1, Nop10, Gm4354, Rac1, Ctsl, Hdgf, Atp5if1, Hdac6, Eif3b, Ndufv1, Tkt, Nudt4, Rpl37a,
Trim27, Thumpd3, Rps17, H2-T18, Hspa9, Mif4gd, Epn2, Calm2, Copb2, Znhit2, Spa17, Slc22a21, Gm9292, Chd4, Sqle, Tmem97, Capza1, Gtf2e2, Htra2, Lamp1, Stk40, Gtf2h1, Clgn, Gorasp2, Ahi1,
Ybx2, Sox13, Cox7c, Mesd, Ndufc1, Pgk2, Msl1, Gpr50, Kat7, Fkbp1a, Cst9, Lhb, Tra2b, Zfp644, Stx2, Ap1s1, Prc1, Gpr27, Dpf2, Pla2g1b, Bltp2, Herc1, Rab8a, Hgs, Psme4,
Tnp2, ADSS, Mylk, Paip2b, Cct6b, Lrrc59, Gapdhs, Sf3a2, Ly6c1, Foxo4, Aard, Glrx3, Rnf38, Plpp1, Mycbp2, Acyp1, Taf9-ps, Fam107b, Golga4, Itpk1, Ccna1, U90926, Arglu1, Hipk3, Brap,
Gnai3, Htt, Wbp1, Srp68, Usp2, Clptm1l, Ppp2r5c, Rbbp7, Rrp1, Cdk1, Fam98a, Zfp35, Tnp1, Sin3a, Mrps14, Tff1, Pcyt2, Sbno1, Hspa2, Aco2, Clu, Med22, Dnajc8, Pcbp2, Lrrc58,
Kif9, Tmem129, Vps4a, Trpc4ap, Larp1, Acads, Psmd6, Dnajc7, Hoxd8, Gm2897, Ctps1, Kdm3a, Lsm14b, Atp5f1e, Ndufa5, Csprs, Usp8

Down-regulated or lower (283):
2310010J17Rik 2310061I04Rik Abhd14a Abhd16a Abhd5 Abhd8 Actg1 Actg2 Actl7b Adam1a Adig Adipoq Agpat1 Agpat3 Agt Akap1 Akap12 Akap4 Akirin2 Aldoart2 Alyref Amy2a5 Anapc11 Anxa6 Ap3d1
Ap3s1 Aqp7 Arl6ip1 Atp1b3 Atp5mj Atp5mk Atp6v1g1 B9d1 Babam1 BC089491 BC100451 Birc5 Capns1 Capza3 Cdc34 Cdkn1c Cenpv Chchd6 Chl1 Chrac1 Cks2 Clpb Cox17 Cox5b Cox6a1
Cox6c Cox7a2 Csnk1g2 Cyth2 Ddt Dlgap4 Dnajb13 Dnajb3 Dnajb8 Dnajc4 Dohh Drap1 Dynll1 Dynlt2a3 Edf1 Eef1d Egln2 Ehmt2 Eif4a3 Elof1 Eno1b Ergic3 Erh Fabp9 Fam110a
Fam3d Fastk Fbp1 Fbxw5 Fkbp4 Fth1 Gga1 Ggnbp1 Git1 Gm14632 Gm15772 Gm6570 Gng5 Gpank1 Gps1 Gpx4 Grcc10 Gtf2a2 Gtf2h4 H1f9 H2af-ps2 H2ax H2az1 H3f3a Hagh
Haspin Haus4 Hax1 Hba-a1 Hbb-b1 Hbb-b2 Hdac5 Higd1a Higd2a Hint1 Hk1 Hsbp1 Immp1l Isca2 Isyna1 Bri3 Jpt1 Jund Kdg4 Lancl1 Laptm4a Ldha Ldhc Lgals8 Lmbr1l
Lrch4 Lrwd1 Lsm2 Lsm4 Med10 Med24 Med28 Micos13 Mlf1 Mns1 Mpc2 Mrfap1 Mtch2 Mtdh Mzt2 Naa38 Naca Napa Ncbp2as2 Ndufa11 Ndufa2 Ndufa7 Ndufa9 Ndufab1 Ndufb5
Ndufb8 Nfkbib Nicol1 Nkiras2 Nkx2-6 Nphp1 Oaz3 Ocel1 Pacrg Pam16 Pcbp1 Pdha2 Pdhb Pdk3 Pdzk1ip1 Pgls Pla2g12a Pla2g6 Plec Pnpla2 Polr1h Polr2g Polr2l Ppia Ppp1r14b
Ppp3cc Prdx4 Prdx5 Prdx6b Prkcd Prss39 Psma4 Psma6 Psmb5 Psmb6 Ptdss2 Ptp4a3 Qrich1 R3hcc1 Rabac1 Ran Ranbp9 Rangap1 Rangrf Rbbp4 Rbm42 Rcc1 Reep6 Rfx2 Rnaseh2a
Rnf138 Rnf181 Rnf7 Rnpepl1 Romo1 Ropn1l Rpl13 Rpl18 Rpl36 Rpl7a Rpl8 Rplp0 Rps10 Rps11 Rps18-ps6 Rps19 Rps2 Rps26 Rps5 Rtraf Rundc3a Ruvbl2 Saysd1 Scarb1 Scx
Sdhd Sec61g Selenok Sephs2 Serf1 Sf3b5 Sgf29 Sirt2 Slc16a7 Slc25a39 Smad6 Smcp Snrnp25 Snrp1c-ps2 Snrpd2 Sod1 Spmap2 Sqor St6galnac2 Stard10 Stt3b Stx5a Swi5 Syce2 Tarbp2
Tekt2 Tesk1 Thop1 Tmem205 Tomm7 Tpi1 Tprg1l Trappc2l Trir Tsks Tssk1 Tssk2 Tuba3a Tubb6 Tulp2 U2af1 Ubc Ube2s Ubxn6 Uck2 Uqcc2 Uqcrc1 Uqcrq Usp1 Vars1
Vps28 Vrk3 Wdr5 Ybx3 Znrf4 Zp3r Zpbp Zswim7
